# CPC006 U937 6H-l-sulforophane-10.0

Organism: Homo sapiens
Source: Enrichr library LINCS L1000 Chem Pert
Set type: genes differentially expressed after treatment with a drug or compound
Resource: https://clue.io/

Up-regulated or higher (91):
- MIA2 (MIA SH3 domain ER export factor 2)
- IL12A (interleukin 12A)
- RGS9 (regulator of G protein signaling 9)
- ZNF132 (zinc finger protein 132)
- NSUN6 (NOP2/Sun RNA methyltransferase 6)
- CLU (clusterin)
- OLFML2B (olfactomedin like 2B)
- CACTIN (cactin, spliceosome C complex subunit)
- DICER1 (dicer 1, ribonuclease III)
- CSF3R (colony stimulating factor 3 receptor)
- CRBN (cereblon)
- TJAP1 (tight junction associated protein 1)
- CEP97 (centrosomal protein 97)
- PCK2 (phosphoenolpyruvate carboxykinase 2, mitochondrial)
- IGHM (immunoglobulin heavy constant mu)
- ZSWIM1 (zinc finger SWIM-type containing 1)
- ADCYAP1 (adenylate cyclase activating polypeptide 1)
- BNIP3L (BCL2 interacting protein 3 like)
- KIRREL1 (kirre like nephrin family adhesion molecule 1)
- CYP51A1 (cytochrome P450 family 51 subfamily A member 1)
- ZSCAN18 (zinc finger and SCAN domain containing 18)
- CCKBR (cholecystokinin B receptor)
- CMAS (cytidine monophosphate N-acetylneuraminic acid synthetase)
- ABCA5 (ATP binding cassette subfamily A member 5)
- ZSCAN2 (zinc finger and SCAN domain containing 2)
- DTL (denticleless E3 ubiquitin protein ligase adapter)
- IPPK (inositol-pentakisphosphate 2-kinase)
- NR3C1 (nuclear receptor subfamily 3 group C member 1)
- PEA15 (proliferation and apoptosis adaptor protein 15)
- EOLA1 (endothelium and lymphocyte associated ASCH domain 1)
- TAFAZZIN (tafazzin, phospholipid-lysophospholipid transacylase)
- NR0B2 (nuclear receptor subfamily 0 group B member 2)
- COL11A1 (collagen type XI alpha 1 chain)
- NR0B1 (nuclear receptor subfamily 0 group B member 1)
- ANKRD12 (ankyrin repeat domain 12)
- CAPRIN1 (cell cycle associated protein 1)
- ADCK2 (aarF domain containing kinase 2)
- CD81 (CD81 molecule)
- HSP90B1 (heat shock protein 90 beta family member 1)
- LINC01565 (long independently transcribed non-coding RNA 1565)
- ENSA (endosulfine alpha)
- ACTL7A (actin like 7A)
- CLOCK (clock circadian regulator)
- DMAC2 (distal membrane arm assembly component 2)
- AASS (aminoadipate-semialdehyde synthase)
- CLN3 (CLN3 lysosomal/endosomal transmembrane protein, battenin)
- CCL5 (C-C motif chemokine ligand 5)
- CACNA1I (calcium voltage-gated channel subunit alpha1 I)
- CLEC11A (C-type lectin domain containing 11A)
- FMO5 (flavin containing dimethylaniline monoxygenase 5)
- ABR (ABR activator of RhoGEF and GTPase)
- PRKAR1B (protein kinase cAMP-dependent type I regulatory subunit beta)
- NOX1 (NADPH oxidase 1)
- EHMT1 (euchromatic histone lysine methyltransferase 1)
- CDC27 (cell division cycle 27)
- AAGAB (alpha and gamma adaptin binding protein)
- HS2ST1 (heparan sulfate 2-O-sulfotransferase 1)
- ZNF33B (zinc finger protein 33B)
- GINS2 (GINS complex subunit 2)
- TBC1D1 (TBC1 domain family member 1)
- FTSJ1 (FtsJ RNA 2'-O-methyltransferase 1)
- CEP68 (centrosomal protein 68)
- AFF1 (ALF transcription elongation factor 1)
- REG1CP (regenerating family member 1 gamma, pseudogene)
- MAP4K5 (mitogen-activated protein kinase kinase kinase kinase 5)
- MELK (maternal embryonic leucine zipper kinase)
- ALDH6A1 (aldehyde dehydrogenase 6 family member A1)
- APOBEC3G (apolipoprotein B mRNA editing enzyme catalytic subunit 3G)
- DRD1 (dopamine receptor D1)
- AKAP8L (A-kinase anchoring protein 8 like)
- PTK2B (protein tyrosine kinase 2 beta)
- CFH (complement factor H)
- SMC1A (structural maintenance of chromosomes 1A)
- MPZL1 (myelin protein zero like 1)
- MTHFD2 (methylenetetrahydrofolate dehydrogenase (NADP+ dependent) 2, methenyltetrahydrofolate cyclohydrolase)
- CCDC25 (coiled-coil domain containing 25)
- ALPK3 (alpha kinase 3)
- HNRNPA3 (heterogeneous nuclear ribonucleoprotein A3)
- ZSCAN5A (zinc finger and SCAN domain containing 5A)
- ERLIN1 (ER lipid raft associated 1)
- DNAH3 (dynein axonemal heavy chain 3)
- HSPH1 (heat shock protein family H (Hsp110) member 1)
- CASKIN2 (CASK interacting protein 2)
- JMJD7 (jumonji domain containing 7)
- TBXA2R (thromboxane A2 receptor)
- GATA3 (GATA binding protein 3)
- ZNF586 (zinc finger protein 586)
- ABCB6 (ATP binding cassette subfamily B member 6 (LAN blood group))
- ACAA2 (acetyl-CoA acyltransferase 2)
- PRB1 (proline rich protein BstNI subfamily 1)
- CEP135 (centrosomal protein 135)

Down-regulated or lower (98):
AGL ANAPC5 ANKRA2 APEH APRT ARHGAP35 ARHGEF3 ATXN7L1 BCLAF1 BEND5 CABIN1 CBR3 CCDC40 CDC14B CDC73 CDK1 CDK10 CFAP68 CHMP6 CIB2 COMMD9 COMT CORO1A CREBBP CTAG2
CYP2C9 CYP3A43 DCTN5 DNAH9 DOCK2 DPP6 DTWD1 ECEL1 EDA2R ERC2 EXTL3 FKBP4 FOXG1 GYS1 HLA-DRA HLF IGSF3 INHBE IVNS1ABP KCNJ12 KNOP1 LPGAT1 NPEPL1 NQO2 PLP1
PLS3 PLSCR2 PLSCR4 PLVAP PLXNA1 PLXNB1 PODXL POLR3F POP5 PPP2R3C PSMG1 RC3H2 REEP4 RELB RFPL2 RFX1 RIMS2 RNASEH2A RPA1 RPL18 RREB1 SERPINB3 SIKE1 SLC22A1 SLC29A1
SLC30A10 SLC38A6 SLC38A7 SLC3A2 SMNDC1 SOD2 SOX11 SPDL1 SPINK2 SPN SPPL2B SQLE SRC SRGN SRPK3 SSTR3 TALDO1 TANC2 TNFRSF4 XBP1 ZNF451 ZSCAN12 ZYX
